BRD-K56244705
Homo sapiens, Harmonizome dataset LINCS L1000 CMAP Chemical Perturbation Consensus Signatures

Set type: small molecule perturbation
Association: gene-small molecule associations by differential expression of gene following small molecule perturbation
Measurement: gene expression by L1000 assay

Increased expression (38):
- COPB2 (coat protein complex I subunit beta 2)
- MEF2C (myocyte enhancer factor 2C)
- ACOT9 (acyl-CoA thioesterase 9)
- LYN (LYN proto-oncogene, Src family tyrosine kinase)
- ITSN1 (intersectin 1)
- MT1E (metallothionein 1E)
- ACSL6 (acyl-CoA synthetase long chain family member 6)
- QDPR (quinoid dihydropteridine reductase)
- AHCYL1 (adenosylhomocysteinase like 1)
- MPP1 (MAGUK p55 scaffold protein 1)
- TMC7 (transmembrane channel like 7)
- DAXX (death domain associated protein)
- COQ8A (coenzyme Q8A)
- PLSCR1 (phospholipid scramblase 1)
- ARHGAP21 (Rho GTPase activating protein 21)
- BCL2L11 (BCL2 like 11)
- FUT2 (fucosyltransferase 2 (H blood group))
- TRIM36 (tripartite motif containing 36)
- IL1R2 (interleukin 1 receptor type 2)
- FGFR2 (fibroblast growth factor receptor 2)
- IL17RB (interleukin 17 receptor B)
- SLC39A14 (solute carrier family 39 member 14)
- IL15RA (interleukin 15 receptor subunit alpha)
- EPOR (erythropoietin receptor)
- MARCHF3 (membrane associated ring-CH-type finger 3)
- S100A5 (S100 calcium binding protein A5)
- SLC25A20 (solute carrier family 25 member 20)
- CUX2 (cut like homeobox 2)
- LILRA3 (leukocyte immunoglobulin like receptor A3)
- MT1HL1 (metallothionein 1H like 1)
- ZNF550 (zinc finger protein 550)
- TAL1 (TAL bHLH transcription factor 1, erythroid differentiation factor)
- COL1A1 (collagen type I alpha 1 chain)
- DBR1 (debranching RNA lariats 1)
- RAB8A (RAB8A, member RAS oncogene family)
- SPCS1 (signal peptidase complex subunit 1)
- MAP1S (microtubule associated protein 1S)
- NOP56 (NOP56 ribonucleoprotein)

Decreased expression (47):
- RPS4Y1 (ribosomal protein S4 Y-linked 1)
- CHMP4A (charged multivesicular body protein 4A)
- NGRN (neugrin, neurite outgrowth associated)
- MRPS2 (mitochondrial ribosomal protein S2)
- BAD (BCL2 associated agonist of cell death)
- PRKACB (protein kinase cAMP-activated catalytic subunit beta)
- TOPBP1 (DNA topoisomerase II binding protein 1)
- MAP4K4 (mitogen-activated protein kinase kinase kinase kinase 4)
- NR1H4 (nuclear receptor subfamily 1 group H member 4)
- HLA-DOB (major histocompatibility complex, class II, DO beta)
- CIT (citron rho-interacting serine/threonine kinase)
- STAT5B (signal transducer and activator of transcription 5B)
- HTR4 (5-hydroxytryptamine receptor 4)
- GNAI1 (G protein subunit alpha i1)
- CCDC198 (coiled-coil domain containing 198)
- SFT2D2 (SFT2 domain containing 2)
- SIGLEC15 (sialic acid binding Ig like lectin 15)
- SNX29 (sorting nexin 29)
- GRIN2B (glutamate ionotropic receptor NMDA type subunit 2B)
- GGTLC1 (gamma-glutamyltransferase light chain 1)
- RNH1 (ribonuclease/angiogenin inhibitor 1)
- CA12 (carbonic anhydrase 12)
- ARPP19 (cAMP regulated phosphoprotein 19)
- PAEP (progestagen associated endometrial protein)
- SUN2 (Sad1 and UNC84 domain containing 2)
- CDR1 (cerebellar degeneration related 1)
- NVL (nuclear VCP like)
- GPR18 (G protein-coupled receptor 18)
- EVC (EvC ciliary complex subunit 1)
- WNT6 (Wnt family member 6)
- SLC1A6 (solute carrier family 1 member 6)
- USP3 (ubiquitin specific peptidase 3)
- RIPK4 (receptor interacting serine/threonine kinase 4)
- HOXC11 (homeobox C11)
- MAML3 (mastermind like transcriptional coactivator 3)
- GGCX (gamma-glutamyl carboxylase)
- FLRT3 (fibronectin leucine rich transmembrane protein 3)
- CD2BP2 (CD2 cytoplasmic tail binding protein 2)
- SLC3A1 (solute carrier family 3 member 1)
- PENK (proenkephalin)
- RAB36 (RAB36, member RAS oncogene family)
- NDP (norrin cystine knot growth factor NDP)
- OR2J2 (olfactory receptor family 2 subfamily J member 2)
- ANK3 (ankyrin 3)
- IFT38 (intraflagellar transport 38)
- TRMT44 (tRNA methyltransferase 44 homolog)
- DOP1A (DOP1 leucine zipper like protein A)
